Set: CPC006 SKM1 6H-bo2 (inhibits rad51)-40.0
Species: Homo sapiens
Database: Enrichr library LINCS L1000 Chem Pert
Set type: genes differentially expressed after treatment with a drug or compound
Resource: https://clue.io/

Up-regulated or higher (112):
- AAGAB (alpha and gamma adaptin binding protein)
- ABR (ABR activator of RhoGEF and GTPase)
- ACTL7A (actin like 7A)
- ADH5 (alcohol dehydrogenase 5 (class III), chi polypeptide)
- AFF1 (ALF transcription elongation factor 1)
- AGO2 (argonaute RISC catalytic component 2)
- AKR1C2 (aldo-keto reductase family 1 member C2)
- ALDH18A1 (aldehyde dehydrogenase 18 family member A1)
- ALG8 (ALG8 alpha-1,3-glucosyltransferase)
- AQP1 (aquaporin 1 (Colton blood group))
- ASRGL1 (asparaginase and isoaspartyl peptidase 1)
- ATP6V0A2 (ATPase H+ transporting V0 subunit a2)
- BATF (basic leucine zipper ATF-like transcription factor)
- BCL10 (BCL10 immune signaling adaptor)
- BCR (BCR activator of RhoGEF and GTPase)
- BMAL1 (basic helix-loop-helix ARNT like 1)
- BSPRY (B-box and SPRY domain containing)
- C2CD5 (C2 calcium dependent domain containing 5)
- C5 (complement C5)
- CAPRIN1 (cell cycle associated protein 1)
- CCL25 (C-C motif chemokine ligand 25)
- CCND2 (cyclin D2)
- CDC14A (cell division cycle 14A)
- CDC20 (cell division cycle 20)
- CDH3 (cadherin 3)
- CDHR1 (cadherin related family member 1)
- CEP57 (centrosomal protein 57)
- CEP76 (centrosomal protein 76)
- CLEC16A (C-type lectin domain containing 16A)
- CNTN1 (contactin 1)
- COL11A2 (collagen type XI alpha 2 chain)
- CORO1A (coronin 1A)
- CRTAP (cartilage associated protein)
- CTSS (cathepsin S)
- CYP3A43 (cytochrome P450 family 3 subfamily A member 43)
- DBI (diazepam binding inhibitor, acyl-CoA binding protein)
- DDX4 (DEAD-box helicase 4)
- DICER1 (dicer 1, ribonuclease III)
- DNAJC6 (DnaJ heat shock protein family (Hsp40) member C6)
- DNMT1 (DNA methyltransferase 1)
- DNMT3L (DNA methyltransferase 3 like)
- DNTTIP2 (deoxynucleotidyltransferase terminal interacting protein 2)
- DSG2 (desmoglein 2)
- DSN1 (DSN1 component of MIS12 kinetochore complex)
- DTNB (dystrobrevin beta)
- ERLIN1 (ER lipid raft associated 1)
- EXOSC4 (exosome component 4)
- FBXO9 (F-box protein 9)
- FPGS (folylpolyglutamate synthase)
- FSD1 (fibronectin type III and SPRY domain containing 1)
- GDI2 (GDP dissociation inhibitor 2)
- GRK6 (G protein-coupled receptor kinase 6)
- HSP90B1 (heat shock protein 90 beta family member 1)
- HSPH1 (heat shock protein family H (Hsp110) member 1)
- IGHM (immunoglobulin heavy constant mu)
- ITFG2 (integrin alpha FG-GAP repeat containing 2)
- ITGA4 (integrin subunit alpha 4)
- JUN (Jun proto-oncogene, AP-1 transcription factor subunit)
- KIAA0753 (KIAA0753)
- KXD1 (KxDL motif containing 1)
- LIN7A (lin-7 cell polarity scaffold A)
- LOC145678
- MELK (maternal embryonic leucine zipper kinase)
- MNAT1 (MNAT1 component of CDK activating kinase)
- NALF2 (NALCN channel auxiliary factor 2)
- NAXD (NAD(P)HX dehydratase)
- NEMP1 (nuclear envelope integral membrane protein 1)
- NFKBIA (NFKB inhibitor alpha)
- NQO2 (N-ribosyldihydronicotinamide:quinone dehydrogenase 2)
- NR0B1 (nuclear receptor subfamily 0 group B member 1)
- NR0B2 (nuclear receptor subfamily 0 group B member 2)
- NREP (neuronal regeneration related protein)
- NTRK2 (neurotrophic receptor tyrosine kinase 2)
- PKLR (pyruvate kinase L/R)
- PLSCR2 (phospholipid scramblase 2)
- PLXDC1 (plexin domain containing 1)
- PLXNA1 (plexin A1)
- PODXL (podocalyxin like)
- PRKD3 (protein kinase D3)
- PRX (periaxin)
- PTGDR (prostaglandin D2 receptor)
- PTK2B (protein tyrosine kinase 2 beta)
- PTPN21 (protein tyrosine phosphatase non-receptor type 21)
- PTPRC (protein tyrosine phosphatase receptor type C)
- REEP4 (receptor accessory protein 4)
- RFC2 (replication factor C subunit 2)
- RFX1 (regulatory factor X1)
- RPL18 (ribosomal protein L18)
- SFRP1 (secreted frizzled related protein 1)
- SIKE1 (suppressor of IKBKE 1)
- SLC19A4P (solute carrier family 19 member 4, pseudogene)
- SLC22A1 (solute carrier family 22 member 1)
- SLC29A1 (solute carrier family 29 member 1 (Augustine blood group))
- SLC30A10 (solute carrier family 30 member 10)
- SMARCD2 (SWI/SNF related BAF chromatin remodeling complex subunit D2)
- SMC1A (structural maintenance of chromosomes 1A)
- SOD2 (superoxide dismutase 2)
- SOX11 (SRY-box transcription factor 11)
- SPINK2 (serine peptidase inhibitor Kazal type 2)
- SPPL2B (signal peptide peptidase like 2B)
- SRC (SRC proto-oncogene, non-receptor tyrosine kinase)
- SRGN (serglycin)
- SRPK3 (SRSF protein kinase 3)
- STIMATE (STIM activating enhancer)
- STX1A (syntaxin 1A)
- TFDP1 (transcription factor Dp-1)
- TRIM13 (tripartite motif containing 13)
- UBE2C (ubiquitin conjugating enzyme E2 C)
- UGT8 (UDP glycosyltransferase 8)
- VEGFA (vascular endothelial growth factor A)
- XBP1 (X-box binding protein 1)
- ZNF586 (zinc finger protein 586)

Down-regulated or lower (76):
- ABCC6 (ATP binding cassette subfamily C member 6)
- ABCC8 (ATP binding cassette subfamily C member 8)
- ABCE1 (ATP binding cassette subfamily E member 1)
- ABLIM1 (actin binding LIM protein 1)
- ACKR4 (atypical chemokine receptor 4)
- ACOT9 (acyl-CoA thioesterase 9)
- ACVRL1 (activin A receptor like type 1)
- ADRB3 (adrenoceptor beta 3)
- AFM (afamin)
- AHCYL2 (adenosylhomocysteinase like 2)
- AIF1 (allograft inflammatory factor 1)
- ALCAM (activated leukocyte cell adhesion molecule)
- ALDH9A1 (aldehyde dehydrogenase 9 family member A1)
- ALDOA (aldolase, fructose-bisphosphate A)
- API5 (apoptosis inhibitor 5)
- ARHGAP28 (Rho GTPase activating protein 28)
- ARHGAP4 (Rho GTPase activating protein 4)
- ARHGEF17 (Rho guanine nucleotide exchange factor 17)
- ARPC2 (actin related protein 2/3 complex subunit 2)
- ASAP3 (ArfGAP with SH3 domain, ankyrin repeat and PH domain 3)
- ASGR2 (asialoglycoprotein receptor 2)
- ASMT (acetylserotonin O-methyltransferase)
- ATP2A3 (ATPase sarcoplasmic/endoplasmic reticulum Ca2+ transporting 3)
- ATP8B2 (ATPase phospholipid transporting 8B2)
- ATXN1 (ataxin 1)
- ATXN7L1 (ataxin 7 like 1)
- BCL2 (BCL2 apoptosis regulator)
- BCL6 (BCL6 transcription repressor)
- BPESC1 (blepharophimosis, epicanthus inversus and ptosis candidate 1)
- CACNB1 (calcium voltage-gated channel auxiliary subunit beta 1)
- CCHCR1 (coiled-coil alpha-helical rod protein 1)
- CD24 (CD24 molecule)
- CD320 (CD320 molecule)
- CD40 (CD40 molecule)
- CHRNG (cholinergic receptor nicotinic gamma subunit)
- CLEC1B (C-type lectin domain family 1 member B)
- COL19A1 (collagen type XIX alpha 1 chain)
- DBP (D-box binding PAR bZIP transcription factor)
- DENND3 (DENN domain containing 3)
- DIPK2B (divergent protein kinase domain 2B)
- DYNLL1 (dynein light chain LC8-type 1)
- ECEL1 (endothelin converting enzyme like 1)
- EIF4A1 (eukaryotic translation initiation factor 4A1)
- ELSPBP1 (epididymal sperm binding protein 1)
- FGA (fibrinogen alpha chain)
- GAR1 (GAR1 ribonucleoprotein)
- GMDS (GDP-mannose 4,6-dehydratase)
- HEATR1 (HEAT repeat containing 1)
- HMG20B (high mobility group 20B)
- HPCAL4 (hippocalcin like 4)
- HTR3A (5-hydroxytryptamine receptor 3A)
- IL1R1 (interleukin 1 receptor type 1)
- IL21R (interleukin 21 receptor)
- KCNJ12 (potassium inwardly rectifying channel subfamily J member 12)
- KLK13 (kallikrein related peptidase 13)
- LPCAT4 (lysophosphatidylcholine acyltransferase 4)
- MAPKBP1 (mitogen-activated protein kinase binding protein 1)
- MRPL12 (mitochondrial ribosomal protein L12)
- MTERF3 (mitochondrial transcription termination factor 3)
- NMT1 (N-myristoyltransferase 1)
- NPAS2 (neuronal PAS domain protein 2)
- NPR2 (natriuretic peptide receptor 2)
- NR3C1 (nuclear receptor subfamily 3 group C member 1)
- NR3C2 (nuclear receptor subfamily 3 group C member 2)
- NRCAM (neuronal cell adhesion molecule)
- OCM2 (oncomodulin 2)
- PLEKHH3 (pleckstrin homology, MyTH4 and FERM domain containing H3)
- PTMA (prothymosin alpha)
- PUS7L (pseudouridine synthase 7 like)
- QTGAL (queuosine-tRNA galactosyltransferase)
- RAB11FIP2 (RAB11 family interacting protein 2)
- RASGRF1 (Ras protein specific guanine nucleotide releasing factor 1)
- SMNDC1 (survival motor neuron domain containing 1)
- ST6GAL1 (ST6 beta-galactoside alpha-2,6-sialyltransferase 1)
- TJP1 (tight junction protein 1)
- TMEM161A (transmembrane protein 161A)
